Organism: Homo sapiens
Source: Harmonizome dataset CMAP Signatures of Differentially Expressed Genes for Small Molecules
Set type: small molecule perturbation
Association: gene-small molecule associations by differential expression of gene following small molecule perturbation
Measurement: gene expression by microarray

Increased expression (95):
AGER, APOBEC3C, ARHGAP26, ASAP1-IT1, ASIC1, AUTS2, BCAM, C1orf54, C3AR1, CACNB1, CCR4, CD8A, CDKAL1, CDKN1C, CEP164, CEP290, CERS4, CFAP410, CFLAR, DNAJB12, DNAJB5, DPF3, DUSP4, DYRK3, EPS8L1,
ERC1, EXOSC2, FAM169A, FASTKD2, FASTKD4, FCER1G, FGF17, FOXG1, GPR143, GPR153, GUSBP3, IL20RA, IL6ST, ISG20, JUN, LPXN, MAB21L4, MARK4, MDM2, MFAP3L, MSL3, MTA1, N4BP1, N4BP3, NEK1,
NEK9, NF1, NFKB2, NOVA2, NPC1, NR4A2, NXPH4, OR10J1, PADI1, PCDH1, PLAA, PLK3, POU2F3, PPP3R1, PTN, RBFOX1, RBM34, RELB, REM1, RIMS2, RTN2, SCAI, SDHB, SEC14L2, SERPINB13,
SLC16A3, SLC46A3, SLC6A13, SLC7A9, SND1-IT1, SOCS6, SOX9, SRRT, SRSF7, SYNJ2, TBX6, TNFRSF1B, TNFSF18, TRMT9B, VAC14, VDR, VPS13A, WIPF1, WSB1, ZNF226

Decreased expression (99):
ZKSCAN3, RPL13P5, NLRX1, TNS2, ARC, KYAT1, MVP, ASPHD1, PITPNM1, GNG3, ZNF34, ALPK1, NPIPB3, CGA, STRA6, KLHL25, DLST, TFF2, DNMT3A, ZNF76, SDC3, IPO8, ZBTB33, ZNF350, TBX19,
RPRM, ZNF665, LRRC61, ZNF23, MEFV, FOSL1, ARL15, AFF4, ASB9, NUP62CL, RPAP2, SLC3A1, ASPSCR1, SLC2A6, ALS2CL, B3GALT4, CILK1, SUN2, GABBR1, GTF3C5, CRLF1, CTSV, NKX3-2, GNA13, RIBC2,
CHST12, VASH1, MTNAP1, ART1, SLC2A8, CTNNBIP1, CCDC9, CDKN2D, BBS10, ABHD4, METTL16, LOC390998, FBRS, PLCXD1, LIME1, PDCD5, GALE, STK25, NDE1, UBQLN4, PRR14L, GNG4, LIN7A, TMCC2, LOC730101,
SAV1, GPALPP1, GRB7, MAP3K20, VGF, TCTN2, GIT1, STAG3L1, ADM, CCDC186, CUL9, ANKZF1, OR12D2, ACAD10, PROCR, ZNF134, ZNF484, H2AC14, SLC9A2, SP1, HDAC5, MBTD1, SULT4A1, CTDP1

Gene list: midecamycin-1526
